Organism: Rattus norvegicus
Source: Enrichr library DrugMatrix
Set type: genes differentially expressed in rat or human cells and tissues after a compound
Resource: https://ntp.niehs.nih.gov/drugmatrix/

Up-regulated or higher (383):
Tat, Dpyd, Slc22a1, Apoa2, SULT1C1, Ppa1, Stat3, Slc25a33, Polg2, Slco1a1, Klf9, C1s, Naxe, Ubl4a, Arl1, Ndufb5, Cfi, Psma6, Mpp1, Slc38a2, Selenof, Gnpnat1, Prdx2, Cd302, Nsun2,
Btg2, Emc3, Pon1, Zfp36, Ung, Cdkn1a, Slc38a3, C1qbp, Manf, Acadm, Hmgcr, Ivns1abp, Phlda3, Slc6a13, Eif4e2, Rps6, Tmem97, Abcc2, Alas1, Lcat, Mvk, Rpsa, Mgmt, Tfrc, Gpat4,
Usp38, Cyp3a18, Mat1a, Sephs2, Slc37a4, Nit1, Psmd4, Nnt, Plau, Hsd17b6, Ctss, Ebp, Pfkfb1, Nudt4, Mst1, Aspg, Ca5a, Fgb, Slc25a10, Sds, Pgam1, Sec22b, Fbp1, Sdf2l1, Eif2s2,
Sar1b, Lmbrd1, Zfp354a, Hp, Gsta2, Ahcy, Hpn, Col18a1, Ufsp2, Rpl18, Spcs3, Agt, Larp4b, Pdia4, Icam1, Col4a1, Atad1, Bzw1, Utp3, Retreg1, Tollip, Khk, Serpind1, Eif3a, Cyb5a,
Cyp3a23-3a1, C3, Sert1, Ndfip1, Ccdc86, Nr1i2, Srm, Msrb1, Uso1, Fth1, Babam2, Tmed7, Srsf11, Otc, Tmem14c, Serp1, Sult1a1, Sparc, Ugt2b15, Apoe, Bri3, Dio1, Itih3, Mrps24, Esd,
Cd3d, Acadvl, Copz2, Arf4, Aldh3a2, Gadd45a, Pgk1, Serpina3m, Ppp1r3c, Sc5d, Pccb, Apcs, Pah, Eci3, Rbm39, Acsl4, Fh, Itih4, Btf3, Apoa5, Serpina11, Slc25a3, Dnajc3, RGD1564906, F5,
Atp5po, Abhd14b, Dstn, Hspe1, Stap2, Uox, Inmt, Hadhb, Hsd17b2, Nsa2, Arg1, Ubr4, Atp5mc2, Ak3, Selenop, Furin, Nsdhl, Psmg1, Herpud1, Echs1, Tns1, Slc27a2, Selenow, Tram1, Pttg1ip,
Vrk3, Atp5pb, Hspb8, Ddx24, Atp6ap2, Gda, Dmgdh, Plbd2, Gstm1, Gsta3, Sult1e1, Gjb1, Bsg, Mtarc2, Gys2, Hacl1, Tst, Rpl10a, Adtrp, Marchf6, Kdelr2, Pecr, Bcas2, Tmem205, Sec11a, Tm4sf4,
RGD1565889, Cycs, Vdac2, Srd5a1, Itpa, Tsku, Vps29, Nit2, Tprg1l, Tmcc2, Ppif, Aif1, Rpl12, Hnrnpf, Slc38a4, Pklr, Urah, Cxcl9, Eif2s1, Dpys, Gk, Apoc1, Cdo1, Cdv3l1, Hprt1,
Serpina3n, Dhrs3, Asgr2, Tmem9b, Tmed2, Spp2, Ppp1cc, Adss2, Selenbp1, Psma4, Xylb, C4bpb, Cyp1a2, Psmc5, Egfr, Mfsd2a, Lman1, Micos10, Mrpl18, Copz1, Rps8, Npm1, Fam98a, Eif4a1, Bet1,
Il6r, UGT1A6, Fah, Mtss1, Tsc22d1, C5l1, Polr2i, Hmox1, LOC679725, Popdc2, Ostf1, Slc2a5, Slc2a2, Hmgcs1, Canx, Trir, Gamt, Acox1, Hspa5, Scoc, Cldn3, Crem, Fasn, Alcam, Top1,
Uqcrh, Tmem126a, Fads1, Gfm1, Pdk2, Ube2b, Alb, Fmo5, Tcp1, Ces1c, Ephx1, Mgst1, Mrpl11, C4bpa, Rpl6, Tmem248, Slc10a1, Copb2, Usp2, Akr1c14, Ndufb10, Atp1b1, Cpb2, Gls2, Fmo1,
Pigu, Serping1, Tars1, Eef1b2, Pck1, Cavin3, Pigr, Gdi2, Plg, Rpl10, Rmnd5a, Prkar2a, Hoga1, Cebpa, Acad8, Rpl23, Psmd6, Gabarap, Baat, Fahd2a, Klkb1, Dgat2, Rnase4, Nherf1, Snrnp25,
Cp, Pon2, Dnajb9, Pgrmc1, HSD3B, Sec23b, Ppp2r1b, Cyp2c22, Ybx1, Ca3, Dus1l, Serpina3c, Nupr1, Cnpy3, Tfg, Sptbn1, Stat2, Rtl8a, Abcb11, Comt, Sult2a1, Hmgn1, Ube2g2, P4hb, Smim14,
Sec11c, Tmt1a, Bkgd, Azgp1, Slc25a25, Enpp2, Cyp2c6, Mtarc1, Mtch2, Trim28, Rps15, Orm1, Gne, Fmo3, Cdc50a, Yipf5, Ugp2, Ptgr1, Taldo1, Rnf139, Magt1, Psmc1, Csad, Minpp1, C1h11orf58,
Cyp2c11, Msmo1, Degs1, Cxcl10, Pxmp4, Dsp, Tuba1b

Down-regulated or lower (217):
G6pc1, Pdia3, Rnf19a, Zfp36l1, Cib1, Dhtkd1, Yipf1, Cyp2a2, Trap1, Hrg, Cxxc5, Psmb4, Mrps12, Nrep, Tmem176a, Slpi, Ran, Atp5f1c, Adora3, Smpd1, Mrps7, C13h1orf115, Rab38, Tsen34, Plekhb1,
Cpt1a, C9, Hhex, Thap3, Abcb10, Cisd1, Psmb10, Cyp2f4, Gbe1, Sub1, Rpl32, Mxd4, Btbd2, Rcbtb2, Akr1d1, Gldc, Dapk1, Cmbl, Sccpdh, RGD1565157, Ldhal1, Lhpp, Ywhah, Dnaaf9, Ethe1,
Mrps33, Echdc2, Hao2, LOC120101643, Cops6, Rbis, Fetub, Prodh2, Pemt, Ang, Wdr83os, Gsr, Decr1, Snrpb, Sumo3, Nr1h4, Clpx, Depp1, Atp5mc1, Psme1, Tagln2, Glod5, Kynu, Acp2, Hadh,
Akap4, Asic3, Nptxr, Tent2, Rps3a, Chmp5, Adh1c, Gspt1, Serpina10, Cyp2e1, Txndc12, Swi5, Fbxw5, Use1, Hnrnpm, Hsd17b10, Fbxo9, Prph, Isca2, Ndufs7, Tln2, Anapc11, Pnrc1, Upb1, Mrps5,
Urod, Tmed9, Mrpl16, Fabp1, Bckdhb, Rps19, Ldha, Ugdh, Mif, Fabp7, Nme2, Acadl, Rpl39, Insig2, Park7, Snx3, Diaph1, Znrf1, Cox7b, St3gal6, Gnmt, Dnase1l3, Kcna2, Churc1, Osgin1,
Hmga2, Atp6v1h, Cth, Ndufv2, Pnp, Cops4, Ddc, Tmem50a, Id3, Map4k3, Gstt3, Sqor, Apoa1, Inhbe, Atp5f1a, Naxd, Acaa2, Psmb7, Ndufa5, Ankrd13c, Pxmp2, Cdipt, Lamtor2, Vegfa, Tacr1,
Vps51, Mpc1, Cxcl12, Gckr, Grhpr, Dlc1, Arhgef19, Abtb2, Smad5, Nedd4, Nfe2l2, Psmd12, Prelid1, Uqcrc2, Cpn1, Rbm8a, Pacc1, Retsat, Banf1, Ccl6, Dusp2, C2, Pts, Rrp7a, Katnbl1,
Kank1, Map2k5, Gars1, Pyroxd2, Mrps23, Rbp1, Dnpep, Rai14, Stac3, Ammecr1l, Sars1, Immt, Carhsp1, G0s2, Rps17, Gucy1b2, Tubb4b, Snrnp27, Mpnd, Rnf130, Fbl, Wfdc2, Txn1, Avpr1a, Sdhb,
Emc10, Slc25a30, Tmem150a, Abat, Ndufa3, Pgap6, Slc16a1, Rab11a, Acly, Mdh2, Ldhd, Nipsnap3a, Glyatl2, Notch2, Cops9, Cd74, Nlgn2

Set: Etoposide-188 mg/kg in Corn Oil-Rat-Liver-0.25d
